Organism: Homo sapiens
Source: Harmonizome dataset LINCS L1000 CMAP Signatures of Differentially Expressed Genes for Small Molecules
Set type: small molecule perturbation
Association: gene-small molecule associations by differential expression of gene following small molecule perturbation
Measurement: gene expression by L1000 assay

Increased expression (29):
- 1060P11.3
- ABCG1 (ATP binding cassette subfamily G member 1)
- ADH1B (alcohol dehydrogenase 1B (class I), beta polypeptide)
- ALDH5A1 (aldehyde dehydrogenase 5 family member A1)
- AQP1 (aquaporin 1 (Colton blood group))
- CD4 (CD4 molecule)
- CLEC7A (C-type lectin domain containing 7A)
- COL11A1 (collagen type XI alpha 1 chain)
- CSTA (cystatin A)
- EGFL6 (EGF like domain multiple 6)
- EGR1 (early growth response 1)
- EPCAM (epithelial cell adhesion molecule)
- FAS (Fas cell surface death receptor)
- FBLN1 (fibulin 1)
- FMO2 (flavin containing dimethylaniline monoxygenase 2)
- FOLR1 (folate receptor alpha)
- MMP19 (matrix metallopeptidase 19)
- MRC2 (mannose receptor C-type 2)
- NCF2 (neutrophil cytosolic factor 2)
- PRSS21 (serine protease 21)
- RARRES2 (retinoic acid receptor responder 2)
- SFRP4 (secreted frizzled related protein 4)
- SH3BGRL (SH3 domain binding glutamate rich protein like)
- SNN (stannin)
- SORL1 (sortilin related receptor 1)
- THBS2 (thrombospondin 2)
- TIMP3 (TIMP metallopeptidase inhibitor 3)
- TTC3 (tetratricopeptide repeat domain 3)
- VTCN1 (V-set domain containing T cell activation inhibitor 1)

Decreased expression (28):
CCNA2, MGP, PCNA, SLC16A3, TCN1, TRAPPC3, CDC42EP4, CSE1L, TACC2, STOM, ZDHHC6, PSMB3, RRM2, FOSL1, MAFF, TNPO1, DNAJB1, TUBB4B, UBE2C, U2AF1, PTX3, UBE2S, DKK1, PLAC8, TM4SF1,
ATP1B1, SNRPB, S100P

Gene set: BRD-K92571446_WZ-3105_MDAMB231_24_h_1.11_um
